Set: LJP005 HA1E 24H-erlotinib-10
Species: Homo sapiens
Database: Enrichr library LINCS L1000 Chem Pert
Set type: genes differentially expressed after treatment with a drug or compound
Resource: https://clue.io/

Up-regulated or higher (39):
- ADRB2 (adrenoceptor beta 2)
- ALOX5AP (arachidonate 5-lipoxygenase activating protein)
- AQP3 (aquaporin 3 (Gill blood group))
- ASNS (asparagine synthetase (glutamine-hydrolyzing))
- CARS1 (cysteinyl-tRNA synthetase 1)
- CBS (cystathionine beta-synthase)
- CCNB1IP1 (cyclin B1 interacting protein 1)
- CDKN1A (cyclin dependent kinase inhibitor 1A)
- CEBPB (CCAAT enhancer binding protein beta)
- CHAC1 (ChaC glutathione specific gamma-glutamylcyclotransferase 1)
- CLIC4 (CLIC family member 4)
- DDIT4 (DNA damage inducible transcript 4)
- DLG5 (discs large MAGUK scaffold protein 5)
- EIF4EBP1 (eukaryotic translation initiation factor 4E binding protein 1)
- GNLY (granulysin)
- GZMB (granzyme B)
- IER5 (immediate early response 5)
- MAOB (monoamine oxidase B)
- MTHFD2 (methylenetetrahydrofolate dehydrogenase (NADP+ dependent) 2, methenyltetrahydrofolate cyclohydrolase)
- NEBL (nebulette)
- NIBAN1 (niban apoptosis regulator 1)
- NKG7 (natural killer cell granule protein 7)
- OGT (O-linked N-acetylglucosamine (GlcNAc) transferase)
- PCK2 (phosphoenolpyruvate carboxykinase 2, mitochondrial)
- PHGDH (phosphoglycerate dehydrogenase)
- PLPP2 (phospholipid phosphatase 2)
- PMAIP1 (phorbol-12-myristate-13-acetate-induced protein 1)
- PSAT1 (phosphoserine aminotransferase 1)
- S100A11 (S100 calcium binding protein A11)
- S100A8 (S100 calcium binding protein A8)
- SARS1 (seryl-tRNA synthetase 1)
- SLC1A4 (solute carrier family 1 member 4)
- SLC38A1 (solute carrier family 38 member 1)
- SLC3A2 (solute carrier family 3 member 2)
- SLC7A11 (solute carrier family 7 member 11)
- TARP (TCR gamma alternate reading frame protein)
- TRIB3 (tribbles pseudokinase 3)
- WARS1 (tryptophanyl-tRNA synthetase 1)
- YARS1 (tyrosyl-tRNA synthetase 1)

Down-regulated or lower (43):
- EGR3 (early growth response 3)
- C1QTNF3 (C1q and TNF related 3)
- ASCL1 (achaete-scute family bHLH transcription factor 1)
- LOC100505650
- H2BC12 (H2B clustered histone 12)
- SDC2 (syndecan 2)
- TNC (tenascin C)
- SFRP4 (secreted frizzled related protein 4)
- GLDC (glycine decarboxylase)
- RFC5 (replication factor C subunit 5)
- BNIP3 (BCL2 interacting protein 3)
- GPX3 (glutathione peroxidase 3)
- REG3A (regenerating family member 3 alpha)
- PGM1 (phosphoglucomutase 1)
- ACKR3 (atypical chemokine receptor 3)
- IGF2BP3 (insulin like growth factor 2 mRNA binding protein 3)
- PLOD2 (procollagen-lysine,2-oxoglutarate 5-dioxygenase 2)
- SC5D (sterol-C5-desaturase)
- GPRC5B (G protein-coupled receptor class C group 5 member B)
- FRZB (frizzled related protein)
- TENT5A (terminal nucleotidyltransferase 5A)
- ALDOA (aldolase, fructose-bisphosphate A)
- EGR1 (early growth response 1)
- AKAP12 (A-kinase anchoring protein 12)
- ADD3 (adducin 3)
- MYO10 (myosin X)
- PGAM1 (phosphoglycerate mutase 1)
- MAL (mal, T cell differentiation protein (MAL blood group))
- IGFBP3 (insulin like growth factor binding protein 3)
- INSIG1 (insulin induced gene 1)
- EPHA3 (EPH receptor A3)
- QPRT (quinolinate phosphoribosyltransferase)
- RARRES1 (retinoic acid receptor responder 1)
- OSBPL10 (oxysterol binding protein like 10)
- FABP7 (fatty acid binding protein 7)
- SPON1 (spondin 1)
- PTHLH (parathyroid hormone like hormone)
- SLC2A3 (solute carrier family 2 member 3)
- HOXC6 (homeobox C6)
- CSGALNACT1 (chondroitin sulfate N-acetylgalactosaminyltransferase 1)
- FKBP14 (FKBP prolyl isomerase 14)
- NDRG1 (N-myc downstream regulated 1)
- PGK1 (phosphoglycerate kinase 1)
